Gene set: GSE116810 5 V 3 SELINEXOR HUMAN
Species: Homo sapiens
Database: Enrichr library RummaGEO DrugPerturbations 2025
Study: GSE116810
Set type: genes differentially expressed after treatment with a drug or compound
Resource: https://rummageo.com/

Up-regulated or higher (1607):
DAZAP2, TNIP1, PACS1, ETFA, CLEC2D, BIN1, LPXN, PLCXD2, SLC7A1, ZNF581, PCBD1, CALCOCO2, KIF13B, SRPRA, CSTB, UNC45A, CDC42EP4, GUCD1, ERGIC1, SEC11C, VCL, DPY19L4, TOX4, KIAA1549, NNT,
PIAS1, TRANK1, HEXB, KCTD21, NDUFB7, ZKSCAN1, MYO1E, ZNF234, AP1B1, GSTP1, HPCAL1, TMBIM1, N4BP2L1, TCP1, MAN2A1, HLA-DQB2, KDM7A, YARS1, HAGH, VPS37B, PLEKHB2, ADD2, SFI1, TMEM109, SLC3A2,
GIPC1, FBL, UNKL, NUMA1, RTP4, CHD3, SGCE, UQCRH, ZDBF2, LHFPL2, KIF1C, CCND1, PDIA6, LAMP2, YIPF1, PLEKHB1, OSGIN2, CDK14, SKI, FTL, CD53, PRDX1, TMEM214, PDE7A, AHNAK,
PIP4P2, LAGE3, SFTPA2, HLA-F, APOBEC3F, PABPC4, NIN, ARRDC4, TMED10, SERINC3, ST13, TALDO1, PSMD3, EMC10, RETREG2, SLC39A6, RAB8B, RPL7, GRAP2, ZNF776, HSPE1, SORL1, LRRCC1, NUDT14, SLC30A6,
SARS1, C14orf132, FAM3C, GCLM, LRRK2, BAG3, TRAM2, SNX3, GRAMD1A, LY9, ZFAND1, CCNA1, UQCR10, SPATA20, DDOST, AP2B1, PTPRF, CREBZF, EIF1, TRIM5, NUCB2, ZNF548, SFT2D2, RAB36, NME4,
ADAM28, RPL28, IL3RA, IL10RA, RPS26, EVC2, NFKB2, PHACTR1, CCDC191, DCAF7, GRSF1, TAFAZZIN, NDST1, ALG12, ADCY7, BCAP31, HIPK3, FN3KRP, SYNE2, CPT2, SUMO2, GPAA1, PLEKHO2, VCP, CRTAP,
TRPM4, IL16, CAMK4, ST20-MTHFS, TSEN15, NCOA2, SERINC1, HMOX1, NXPH4, PSMB2, SCAMP2, CANX, ZIM3, TNFSF9, DHCR7, ACTG1, SPECC1L, B2M, GFPT1, ISG15, RPL4, CD83, SYNM, ASCC2, CSRP1,
TMCC3, TLR6, MYEF2, KDM5D, STBD1, USP47, EEF1D, MOXD1, TEDC1, RRS1, ACER3, AARS1, SACK1H, RNF216, PSMD11, TCF7L2, SSR2, FUCA2, RPL19, RUNX3, PSMB4, ECH1, SNRPD3, WNT16, TMUB1,
DNASE2, JAK3, ADARB1, MRPS34, ASNS, ESYT1, CAMK2G, LILRA4, ZCCHC14, MICALL1, RHOBTB3, C12orf57, TXNL1, GTF2B, ALG6, PECAM1, PRKACB, AAMDC, MBNL1, RPS4Y1, SRPRB, GIGYF2, NMT1, NCAPH2, HSPBP1,
SGPL1, B3GNT7, VAMP7, FRRS1, CNPY2, NUDT19, BCL2L11, NUDT9, DHRSX, BNIP2, SLC35D1, PSMB9, RILPL2, UTY, FAM50B, HACD4, NAA10, DGAT2, PYURF, CBFA2T2, CCDC85C, TRAK2, DNAJA3, FGD4, PKN1,
ASS1, CYTH2, MTPN, CD84, TPD52, MTMR3, SNX10, CTSH, MAPK1, HAX1, ARAP2, SNX18, ACOT7, PANX1, CLCC1, SLC10A3, ICAM3, RREB1, FXYD5, RPL5, TCTN1, CHMP2A, SYCP2, PHGDH, RAB5C,
FCRL5, RPS2, KLHL6, H2AC25, RAB11FIP1, MAP3K13, S100A10, WHRN, DNAL4, PCTP, BBX, SLC7A8, ARHGAP5, RAB2A, EMSY, CPM, RHPN2, RAD54B, SARAF, WARS1, ZNF275, PARK7, STARD3NL, PSAT1, TRPM2,
COPB2, S100A4, STAU2, AMPD3, ADD3, EIF4EBP1, IFIH1, CYLD, RASSF8, MLLT11, UNC13D, SPATS2L, FNIP2, KAT6A, CERS2, NPC2, SLC6A20, SH3BP4, PRMT2, SQSTM1, COL9A2, PACSIN2, PTDSS1, LAPTM5, BMPR2,
METTL26, SLC41A2, TIMP2, APOL6, MEF2A, PHF3, DDX3Y, PRNP, ABHD4, MXD1, ALDH1L2, DYRK1B, RIN3, OAZ2, ATG4A, CRELD2, CHST11, SSR4, HNRNPA1, CABIN1, LDLRAP1, MED10, DNAJB2, DNAJC3, NFIA,
PPP1R9B, EPN1, SEC24D, SNX9, BMPR1A, FRS2, CASC3, FXR1, PPP1R18, EFCAB14, F8, SLC8B1, PCYT1A, AK4, PKP2, TMX4, EMP3, SPCS2, MTX3, CKAP4, CDC25B, TAB1, SRPK2, TMEM135, NECAP2,
RPL18A, CHIC1, CFLAR, HDAC1, TMEM208, KLHL26, RPS3, ZNF512B, XPNPEP3, CBX5, MRPL48, EIF3K, DHCR24, PPM1H, RUVBL2, CRAT, KANK2, ETFB, PLEKHF2, IQSEC1, PAQR4, ACTN4, MAP3K14, NFATC2, BTN3A3,
PLEKHO1, VIM, PJA2, HGSNAT, TSPAN3, NEU3, SLC52A2, STX5, MYO3A, ICOSLG, MYL6, ZER1, SLC22A5, UBE2H, ATXN10, HSD17B12, ECE1, NUCB1, DAND5, RHBDD3, IDH2, RUSF1, WDR45B, ZNF706, EIF2AK2,
S100A11, ZNF780A, NRDC, CAB39, PTPN9, SEMA4D, DPP7, CSGALNACT2, CREBRF, MRPS6, MACO1, EML6, LASP1, TSC22D4, AAAS, ULK3, STK24, ITGB3BP, MVP, PSME2, SP100, NF1, GPBP1L1, RPS5, NIPA1,
REEP5, PLIN4, SH2D3C, ZDHHC18, RNPEP, HMGXB4, DEPDC5, RPL27, IL27RA, CUX1, UHMK1, TRIM69, RORA, CSNK1A1, CRIP2, ENPP2, PKHD1L1, ELFN2, NUDT7, SPINDOC, LRRC8C, CFH, ZNF132, CDPF1, DPEP2,
INPPL1, EPS15, OAS2, RAPGEF5, ADPRH, UBN1, ZC3HAV1, ISOC2, RASSF3, IFT56, FKBP4, NDUFS5, TRAM1, APOL3, MPZ, KIAA0040, BST2, CCT2, CLK3, ZBTB38, LTO1, MUL1, EVI2A, TAPBPL, FCGRT,
LAPTM4A, ITM2C, TRPV2, SP140, AGK, SND1, RCN1, ZFY, SRXN1, LGALS9, PHF6, PLAAT4, MAP1B, HSP90AB1, KLHL5, TANC2, SHC1, NRROS, TICAM1, ANKIB1, CYB5R3, BTN3A2, PLXNA3, ARL6IP5, FBLN1,
SCN3A, ABHD2, KIF20B, TFE3, CDK6, TXN2, BAHCC1, HSPB1, SLC7A7, CAP1, GSPT2, POLR2K, HMBOX1, MBOAT7, YWHAG, SEC14L2, UBE2M, DYNLT3, JUP, ERN1, MED13L, MAP3K11, DNAJC7, SRD5A1, IFNAR1,
ATG9A, PTP4A2, SELENON, MED17, RASA2, HMG20A, SYNE3, HSP90B1, TANK, RNF121, RBCK1, USF2, ZNF618, TMEM205, ZNF134, PSMB3, IDH3G, EIF1AY, MSN, MIURF, HIVEP1, ITSN2, PARVB, GHDC, COX5A,
RIMS3, SLC7A11, EPB41L2, SAMM50, CREB5, DRG2, EMB, LUZP1, PTPN22, LRRC59, DNAJB1, IGFBP2, DDA1, CYFIP1, PPFIA1, IREB2, TSPO, RAB11A, NDUFC2, POT1, HSPH1, STK40, TMEM9, WDR83OS, TSPYL2,
TMEM87A, HAUS7, ARF1, CCDC50, GLYR1, GOSR1, PISD, KXD1, ST14, SLC25A39, GTF3C3, INTS14, HLA-DPA1, ACVR1B, PTPRC, SLK, COA4, VIRMA, SPAG1, CCNQ, BCL2, CENPF, AAGAB, KREMEN2, ZNF549,
MYADM, TPM1, HERC5, DNAJB11, ELAPOR1, RBM23, TBCB, GPR107, TRIM4, DNPEP, DDX60L, CACUL1, DNASE1L1, UBR4, UBR2, TRIM21, ERP29, FADD, EIF3L, PTEN, TARBP2, VPS4B, MOB1A, PNOC, P4HB,
PRG2, RIBC2, PSEN1, FAM219A, ST3GAL2, RPL13A, KDSR, ASAP1, ABCD1, DUSP3, PRKCZ, ERGIC3, AHDC1, SECISBP2L, DST, MNDA, SMARCC2, MAF1, UBE2S, COPE, MCTP2, NOTCH1, AMFR, TLR1, DNAJC14,
MSRB1, CD38, NUDC, ZNF609, ALG10B, PCGF5, HEXA, FCRLB, ARHGAP24, VMP1, MGST1, SIL1, SYTL1, RPS20, BSDC1, CLTC, MALT1, PLPP5, CMIP, LAMC1, GALC, KLF10, RIDA, HDX, DDTL,
SLC30A7, GALNT2, GANAB, RAC2, CD99L2, AGAP3, DIS3L, SLC26A2, VPS54, CLPB, AHSA1, UCP2, PGF, ANXA6, PCBP2, FAABTP, TLE3, SOAT1, SEC14L3, SFXN2, ATP6V0B, IRAK1, LDHB, IRF5, CD22,
PLOD3, RCAN3, CACFD1, UBL7, SKAP1, KDELR1, TXLNA, PSMB8, SLC37A1, ORAI2, CDK12, BSPRY, TP53INP1, DNAJB6, SDCBP, FUT4, PWWP2B, CXXC4, RASGRP1, KDM2A, TBC1D12, MARCHF6, STK10, ATP2A2, CD72,
M6PR, KCNQ5, LRRC37A2, ERC2, ZBED4, CD82, TSPYL1, APOBEC3H, KRT18, CDC42SE2, TMEM185A, RANBP10, RNF14, FCRL3, FBXO7, PRMT1, CABLES1, PTPRU, ARFGAP3, GYS1, SLC1A4, VPS39, TMEM255A, NAV2, RANGAP1,
ARHGAP25, TMED2, IGLL1, COPS6, ACOX1, NF2, HMGB3, CD44, IKBKG, TMED5, GPR132, AXIN1, CD63, SIGLEC10, EIF3E, SLC35E1, VTA1, BRPF3, ATG101, TAOK1, SELENOF, FARP1, BRD1, WASF2, MCOLN2,
ARL8A, ZNF24, ACADS, NOSIP, METAP1, DTX4, ZNF324, GYPC, CUX2, EXTL3, RPL8, LMAN2, SH3PXD2A, PPP6R2, PBXIP1, PES1, EXD2, ANKRD33B, BCL6, KLHL14, FBXO31, ARHGAP18, IMPACT, ZNF280D, DHRS7,
PPP1R26, AIFM2, RNF170, ADM2, CCDC88A, STK38, ELOC, ZYG11B, BTN3A1, PAG1, ANAPC15, PPP1R12C, LRP10, PIK3CA, NIPAL3, PPIB, MRPL18, UBC, SRSF8, SLC39A8, PCMTD1, EPDR1, TBL1XR1, ARIH1, SZRD1,
SSR3, FYTTD1, CBX6, ANXA2, RBMS1, ITGAL, GAB3, ETNK1, CAPZA2, SLC25A24, GFI1, MLEC, FBXW4, PLPP1, TFCP2, ZMAT5, COPG1, CCNG1, SPRYD3, ZMPSTE24, APOL2, IQGAP1, GFM2, HSPD1, PEA15,
NUFIP2, NDUFA5, SNX20, COCH, ALDOC, SLC25A6, ELMO1, EBAG9, SLC6A9, NDFIP1, FLNB, NBPF14, SLC71A1, RPLP0, STIP1, GSE1, CLPTM1, TMEM216, LRP12, STAT2, VEZT, IRF2, LILRB4, RPN2, GNPTAB,
ABCC4, CBX7, ARAP1, SPAG5, SPINT2, MORF4L1, SSR1, YES1, SYNGR2, RNF169, CASP7, GPAT2, HMCES, CTSD, KCTD17, LOC102724560, APOBEC3G, ARHGAP6, LYN, GYG1, CS, TMED3, MOCS2, SEC61A1, PHTF1,
CHPF2, HSPA4, GHITM, RAVER2, CARD8, DDIT4, RNF213, BTBD6, PARP14, TACC1, TOM1, HBEGF, JCHAIN, GPAT4, PLAC8, CHCHD10, PITPNB, GGA1, CYREN, GSKIP, RRAS2, SLC9A7, MEI1, TMEM64, DCAF12,
PIGY, CD52, MS4A1, EMC2, EDC3, ATP6V1H, UCHL1, PSME1, ADORA2A, NDUFAF6, PFDN5, TP53, CREB3L2, LMAN1, ARFGEF1, SLC5A3, DNTTIP2, APOL1, REEP3, PIK3IP1, PPP1R15A, CHORDC1, VANGL2, ATP2C1, EWSR1,
KLHL25, ZNF532, SH2B3, WWP1, RNASEL, CD70, VBP1, DUSP22, NUP50, COL1A1, APOBEC3B, CDKN2C, FCHSD2, CLNS1A, LAMTOR4, WIPF2, DENND4A, ABHD15, THAP12, COQ10B, MAN2B1, FAM3A, IFNGR2, HACD3, PRR14L,
MOB1B, CMC4, OAZ1, KYNU, S100A6, KIF21A, TRAPPC10, ZNF805, NEURL1B, CD55, TTYH3, PRDM1, SURF4, BPNT2, TAOK3, RPL17-C18orf32, MAP2K5, MYG1, COPS5, THOC5, BECN1, RETREG3, RGS2, P4HA1, WBP2,
RPL23A, RNF11, XRN1, ATMIN, TNFAIP3, G6PC3, ICAM2, SCYL2, NOD2, SLC35B4, ATP5MC2, PSMC4, TBL1X, PSENEN, SYNJ2BP, TP53I13, RPS16, PAAF1, SEL1L, SEC11A, AKAP9, CTBS, RNF111, LTA, PYDC1,
ST3GAL1, NADSYN1, LRCH3, LRRFIP1, STAT1, NPTN, TNFAIP8, PLEK, MAGT1, MYL6B, HLA-C, BTBD2, CIB1, CTNNA1, RPL39L, UBA52, TCEANC2, ATP11B, TMSB10, DENND1B, PIK3R1, CYTH1, DKC1, HSPA8, PABPC1,
HSCB, TOP2A, HPRT1, FOXJ3, CCDC47, TMUB2, PIM2, RASSF2, UQCRB, ATF7, GMPPA, ERVK3-1, TRIM38, SIDT2, DOCK9, RAB6A, RTCA, ATP10D, RMDN1, RGS1, RANBP2, RRAS, EIF4ENIF1, PYCARD, PLEKHA2,
TERF1, ETV6, NQO1, PIP5K1B, NACC2, PLP2, ANKRD44, ZNF100, UBB, MFNG, PIGS, MICB, MED29, ISG20, PELI1, TBC1D2B, TMEM263, FAH, ADI1, UBE2L3, HLA-A, SLC35B1, CD99, CLIC1, RPS9,
PMP22, SMAD3, DEPDC1, SYNRG, EFHD2, COX6C, RAB5B, UFL1, ERAP1, DNM1L, GCC1, DENND6B, MESD, RRM2B, FBXW11, TMEM50A, GSTM1, DOCK10, ACBD3, NPC1, TRIM26, SLC7A5, ANXA11, VRK3, JOSD1,
GAS7, UBE2L6, SLC17A9, PGPEP1, SORT1, VDAC3, HYOU1, EXTL2, PGM2L1, ZNF416, TNFRSF17, FZD6, NFKB1, MBNL2, RBIS, LIMS1, ZIK1, ATF5, ALG1, MAP3K2, USP13, NUDCD1, P4HA2, RHOF, ATP6AP1,
CTSB, AP2M1, FLNA, METTL21A, RHEB, UBR5, RELT, TMEM59, RPN1, AGPAT1, HINT1, CLIP2, HSD17B11, BCR, RAB21, RIPK2, CHSY1, MOGAT3, BTG1, ATP6V0E1, SEMA4B, DAD1, RNF19A, FLOT2, SMARCB1,
ABCB6, HLA-B, GRINA, TM9SF2, SYNE1, RPL3, IL2RG, PTOV1, GRHPR, FAF2, PLA2G2D, CPNE3, MYO18A, IDS, TOMM22, ELL2, NAGA, NUGGC, TRIM47, HMGN4, FCRLA, PRR5, TBC1D1, ZNF304, TUBB6,
EVI2B, HIKESHI, PRR13, MYH9, AGO2, ABI2, BHLHA15, BRCC3, TMEM70, SMAP2, NOTCH2, NLRX1, PIK3R3, GIMAP2, CGAS, ZNF32, SLC15A4, LITAF, TAPBP, SLC44A2, DECR1, ABCC1, VOPP1, FAM50A, TES,
PLOD1, CAPNS1, FUBP1, ARHGDIB, MECP2, FAR2, PLXNB2, PRCP, CMPK1, NUAK2, SPIB, COL19A1, STARD5, MAFG, TRIO, SLC39A7, ARF5, PPP6R1, MTA1, XBP1, P2RY10, GPC6, SMAD1, DDRGK1, ARTN,
CSNK1G1, RPS11, CDC50A, ATP2B4, SPOPL, TRMT112, SYPL1, PKN2, WBP11, AKR1A1, ATP6V0A1, TRIB3, LCN10, BRF2, L1CAM, RBM47, ENGASE, ELOVL5, NCF1, DENND11, SIAH2, ARHGEF6, DLGAP4, ZNF597, HIF1A,
NIPSNAP1, NFE2L1, PRPF3, NCAPG, NBR1, NECTIN1, NMI, BCAT1, GPATCH2L, VCPIP1, HDGFL3, ADCY9, FECH, CEBPG, TXNIP, RHOB, HSH2D, PTPRA, SERPINH1, LNPEP, UBQLN1, PACSIN1, TPD52L2, SIRAL2, TFEC,
RNF187, IGF2R, ZFAND6, TFDP2, CYB561A3, MMGT1, COPZ1, TMEM184B, PWWP3A, SLC25A32, ARMC1, RPL35A, TECR, RHBDD2, CALU, GNB4, AGPAT2, GPR18, ADGRE5, RNF135, APOBEC3C, MXD4, JAK1, SLC5A5, ZNF436,
LAIR1, TNPO3, HSF5, PIR, PGK1, COXFA4L2, SSH2, GLG1, CD59, EBF1, C2CD3, MTDH, AKAP13, SF3A1, FUNDC2, KCNJ12, CYBA, ITM2B, GMFG, GOLM2, SUPT6H, ZFYVE9, FCGBP, STK17B, TNFRSF14,
YIF1B, PML, PLPP6, CYB5R1, JUND, TCEA1, SNN, STAP1, ZNF652, MAPK13, COX6B1, TM6SF1, EMC7, DHX8, S100A9, CNOT1, TSHZ1, YWHAH, SNX29, ZNF101, GRK3, TRIM35, CNDP2, IFI35, PMAIP1,
TCF12, TRIM22, ANXA7, USO1, PCDHB11, YPEL2, ENY2, COX7A2, GRAMD4, CCDC117, MYLK, ZNF551, RRAGC, CHD7, SLC66A3, KDM4A, RPLP1, DOK2, MOB3A, USP9Y, FURIN, CRTAC1, ZBTB10, LEPROTL1, TMEM161A,
ABHD3, MACF1, NPTX1, CCPG1, SLC39A9, SOD1, GGH, MBTPS1, PAPLN, ATP6V1C1, SUN2, EIF3I, LGALS3BP, MTHFD2, CD48, CACHD1, OXR1, NUB1, PIK3CG, CD5, SELENOS, SNF8, ZNF740, TLR10, MAP2K3,
PEX2, SCARB2, TXNRD1, SIMC1, TM2D2, SMARCA2, EFR3A, SERINC5, YBX1, LEPROT, TBC1D22A, KIAA0930, TMEM140, BCL2L1, SSH1, DNAJA4, IGFBP4, RABGAP1L, P2RY8, YWHAZ, UBE2W, IER5, SLC4A2, DEDD2, AGPAT3,
ALOX5AP, LAMTOR1, DNAJA1, ENOX2, PKM, P2RX7, DNAJB4, STAT5A, TMCO1, YIPF5, RASA3, LTA4H, EIF2AK4, VPS35L, SRGN, HLA-E, SOCS4, PCK2, PPT1, CACYBP, HIPK2, CDIP1, SEM1, TEP1, SLC12A7,
CCDC141, RTL6, ALKBH3, SIPA1L3, KRTCAP2, PSMD8, RUBCN, RBM42, SLC61A1, CANT1, VPS13B, RPL30, CCR7, PLD6, BDKRB2, CD151, DDAH2, MBD4, HCK, BRF1, ACD, TMOD3, HM13, BANF1, NCKAP1L,
CNRIP1, MOB3C, GDI1, NKIRAS2, PARP12, CYSTM1, IFIT5, DOCK7, ITGB7, SLFN13, IMPA1, LMBRD1, EMD, DCAF13, MKNK2, ZFAND2A, BCL10, STAT5B, RTN3, RASGRP3, IFI30, EIF4B, PPP2CB, IL4R, PLEC,
GSR, ILRUN, SP140L, CTSS, FAM234A, PPME1, PPID, EXOC2, SDR42E1, PTPRJ, HOMER2, HOOK3, TRAFD1, CYSLTR1, NLRP7, NAA60, ORMDL3, DPP8, EEF1A1, MAST2, TUBB, GBP1, GM2A, DESI2, ARHGEF11,
GOLPH3L, SAMD9, NPLOC4, PRKCSH, ARMCX5, HSPA6, CLIC4, CAMK2D, SLC2A1, IRF4, NFATC3, TAF12, TPRG1L, PLD3, GAPDH, EIF3D, UBL4A, DNMBP, RTCB, ULBP3, SMUG1, GALNT10, INTS8, LGALS1, REST,
PTPN13, AZIN1, JKAMP, SRFBP1, RNF185, RPL18, OTULIN

Down-regulated or lower (1608):
DENND4B TAS1R3 RPUSD2 DCAF1 RPGRIP1L PDPN ATP6V0E2 NOMO3 AGRN PNPLA8 MKRN3 GAPVD1 CDC45 CCDC86 AIMP1 KBTBD11 MTARC2 HLA-DRB3 HCLS1 SMARCC1 TIMM8B DQX1 B4GALNT3 RPS4X KPNB1
RPP25 TUFM METAP1D ZNF700 RPL29 CEP57 MAGEB2 LDB2 PALD1 EHMT2 NAE1 PCM1 DHX33 ATL2 SMC6 ELL3 SASH3 SET SERTAD4 SP4 MLLT1 DPEP3 CEP135 UTP20 HLA-DOA
AICDA CUL4A ZNF493 PLEKHA1 CDK4 DNASE1 GPD1L RINT1 MYC CENPP HTRA3 PFKFB3 CCDC167 ZNF521 CENPU VSNL1 NDUFB9 GOT2 RIC3 ZNF655 BHLHE40 TCEAL4 FERRY3 SCAND3 STX7
UBP1 TUBA1B NREP ESR2 RCAN1 RRM2 MCRS1 TRIM56 ATP5MC3 NIBAN3 PRAME ZNF704 MCM7 KCNJ1 B4GALNT4 MRPL37 JAM3 SMC1A DDX10 RNF144A CHDH CDC25A TRA2B MPP2 ESD
MRPL57 GMFB MSR1 SENP3 KLF12 HRH3 RACGAP1 PLCB1 SERPINF1 DMAC2L USP19 ZNF730 KMT2D POLA1 DEPP1 EEF1A2 SPIN4 SRSF10 GTF3C5 GRIN2B SHISA3 ZC3H12B FKBP11 PPP2R1B SIX1
NEK1 HIP1 H2BC21 CLMN HLF AHCY PI4KA ZNF486 ZFP62 TUBGCP2 STAM WDR76 DVL2 PDCD6IP DIP2B DNA2 TMPRSS15 FRY BCAS4 SECISBP2 SOAT1 HDLBP PEG10 DVL1 CD207
USPL1 ZNF738 COMMD3 KIFAP3 NSUN6 FAM78B CKAP2 CFAP92 BEND4 UBE3C ADGRL1 PHF10 MRM1 SLC7A3 RFC2 AEN ATIC PLAG1 PDCD2 PMPCA SLMAP CIRBP BYSL APEH CHEK1
POLD2 RADX ALG13 SLC2A5 PCDHGC3 PDIA5 SCN2A SLC6A4 CPXM1 NIFK RFC3 DCUN1D2 ERBB4 EGF MRRF TERF2 INSYN2A FTSJ1 PNMA8A MARCHF1 IDI1 ACO1 USP28 IMPDH2 OTUD4
CTNNBL1 PLK1 PKP4 SAP30 IMP4 NKAPD1 COBLL1 ZNF681 SARM1 DDX20 PAICS MCMBP MCM6 TRAPPC11 ARHGEF2 DDX5 GUF1 SLC12A6 COMMD3-BMI1 ARL8B DYNC2I1 CIP2A TUBA8 NUP93 POLR1A
COG8 HNRNPDL GLB1L2 ANAPC5 ELOVL6 POU2AF1 ARHGAP35 POLRMT SDHD PROX1 IFRD2 CT55 CYFIP2 TRAK1 POLD1 ADPRHL1 SLC25A11 TRRAP ZNF260 PUM3 ZSCAN18 CSRNP1 NCOA5 GJD3 DNAJC10
DDB1 ZNF844 DONSON ARMC9 MTMR2 RALGAPA2 GPSM1 FBXW9 SF1 CDC23 OLFML2A RBM6 ZMIZ1 PLCL2 NCAPG2 TLE5 XPO5 XAB2 SOCS2 SDR39U1 VRK1 MAST4 MYH10 DDX11 DHX34
ZNF347 ADNP XRCC2 DSCC1 RPL35 UTP4 TRIQK CCDC74A HLTF MAD2L1BP HOOK2 RPP30 CDC42BPB CTCFL SUV39H2 TBCK WASHC5 GGA2 TUBA4A WIPI2 RESF1 SMU1 CCNJ ZBTB32 ACVR2B
ARMH1 AMN IGLL5 CCP110 GPATCH4 NUDT15 SLCO4C1 REC8 NAV1 CHAF1A C6orf89 PPIL1 PAFAH2 ATXN7L3B ZNF571 SCD5 PDP2 AGPS EIF3H UBQLN4 PCMTD2 PITPNC1 RASAL1 MRFAP1 PPP6R3
NPR2 SYT17 FNBP4 SAAL1 TIMCC VPS37A TMPRSS3 TKT DHX30 WDR5 NEK3 GDA VAMP1 NXT2 MED11 KLHDC3 MACROD1 NUP188 MRPL4 H2BC4 PSD3 IL17D COL18A1 BZW2 RPL15
MACC1 KCNQ2 GORASP2 GALNT15 STAU1 H2BC12 GLT8D1 FBLN2 RRP15 PBX3 RSBN1L XRCC5 THSD7A HMGCS1 TSC22D3 RPAP3 ZNF107 DCAF17 RBBP7 TXNDC16 FAM177B RASGRP2 EXOSC9 FARSB CADM1
RGS16 RAD21 ISL2 GATM AFG3L2 RSU1 TSEN2 INTS7 PUDP NXPE3 ZNF232 TNRC6A ZNF804A ACACA TIAM1 PTER CDK10 MYCBP2 NEURL4 DDX1 FCMR FJX1 CFDP1 POP7 SLF2
SAE1 ISYNA1 CAMSAP1 THYN1 DPYSL3 IPO9 XRN2 ZNF253 PDLIM1 DENND6A SRSF7 USP39 HMGCR AKAP1 FOXL1 SF3B2 S1PR2 PRPS2 DNAJC9 FZD1 NKX2-5 ABCA2 FRMPD3 CUL5 CECR2
IER2 QTRT2 SDK2 ATAD3A FAM162A GSPT1 TCL1A NCAPH SSBP3 RPL7L1 PPM1E MAGED4 KNOP1 PITX1 PROSER2 CAMK1D SSBP4 ANAPC7 HECTD1 TOMM40 ZHX2 DDX43 CIPC DUSP28 MEX3C
EYA4 PMM2 SND1 DLAT MRPS18A NEK4 SCML2 IRF8 UPF2 PPM1G CPSF6 TLE4 FAM216A ZNF441 E2F4 POLA2 NUFIP1 SMG1 ZNF519 MICU2 PNMA2 ENKD1 RMP64 OSBPL10 CHPF
SLC25A29 RCOR2 SIGMAR1 ARHGEF1 MPZ PRDX5 OSR2 ZNF607 APEX1 TRAF3IP3 CDT1 NCKAP5L ABCE1 RHOBTB2 PAWR TUB CCDC82 AHNAK2 PEX5 SLC25A19 STC2 VASH1 TBKBP1 EIF2S3 LRIF1
CCT7 CELF1 RFXAP DCTPP1 ERLIN1 NSD2 PKIG TUBB3 DDX23 SPDYC SATB1 PODXL2 DDX39B NMT2 SRSF2 HTRA2 ZCCHC10 ECSIT ZNF562 IFI16 ZMYM2 MCM8 EXOSC10 TRMT6 ZBTB37
SBNO2 TMEM38B POC1A BRME1 NUDT5 ZNF438 MYBBP1A LIPG RGS6 MCPH1 CORO1A SMARCA5 UTP25 PRSS21 OGG1 MTBP HADHB UBE2C RABL6 RAP1GDS1 CNOT7 SLC68A1 QRSL1 NRARP ZAP70
ERI2 UQCRC1 PBRM1 TRIB1 TRMT10C CCR6 CDCA7L DLEU7 ST6GALNAC6 ATAD2 PRPF4 ZNF799 E2F1 HGS APP BTBD3 STARD9 SEPHS1 NFATC4 SETD2 UBTF SAFB CCDC88C PPP5C MIPEP
CD247 GORASP1 DDX46 DHTKD1 TMEM178B ATP6V0D1 CPSF7 ZNF367 DMXL2 SLC39A10 RUMY4 PUS7 DIDO1 KCNQ3 PUS7L POLR2E EIF4A1 RRP12 ATP5F1A SUGCT AARS2 MSMO1 DIAPH3 EHD1 TRPC6
BAG1 GFOD1 EID1 TNPO2 UMODL1 PIBF1 CPNE5 RDX CARD11 BCOR SYNCRIP PPP1R9A MTMR6 GRPEL1 TSHR GNL2 CDC123 BICD2 AFAP1 SLC25A1 PROSER1 MCM3 GNG11 AKIRIN2 PLRG1
IGF2BP1 PTPN7 TDRD3 EML1 SRRM2 LRWD1 ENPP5 LCMT2 NRP2 TSKS TTI1 CSE1L RBM15B PKNOX1 JADE3 VAV2 SUCLA2 KIN LRRC38 SCD OR13A1 MRTO4 DNAAF5 MICU3 SOCS4
TRIB2 MDN1 DCUN1D5 ZFX KIAA1217 ERAP2 GIMAP8 LDHA PFKP PMPCB MTMR12 ZNF554 EXT1 BMERB1 WDR43 HMGB1 OXSR1 MRPL50 KLF16 RPIA CCDC152 EXO1 NELFCD TTC21A CYTIP
PPY LSP1 PAIP2B ELOVL2 IPO4 KARS1 KCNJ11 CRACD PRAG1 LRRC1 EIF1AX ATP5F1B RNASEH2B SYT12 MTHFD1 PHC1 HAUS6 CLTA APCDD1 SFMBT2 SCAF11 TOMM70 SNX12 HSPA14 POU4F1
PFKM FAM76B FNDC3A ALDH18A1 WEE1 EXOSC2 ZNF823 NAB2 ACTR8 C12orf42 ZNF141 SGF29 MYO1E PLEKHJ1 CD8B2 ZYX THEM4 BRD1 MAZ CDCA5 EIF2B2 PELP1 ANKRD30BL NPPA SLC25A21
KIF15 TP53I3 MMP15 GMNN ARHGAP45 SV2B UBAP2L TFRC MRPS14 ITGA4 PDPK1 EIF1B TSTD2 GLRA3 ARRB2 FAN1 ZCCHC3 POLE3 FBH1 IGF2BP3 NAF1 GDI2 MYO1D RPUSD4 PDHB
PRKDC HLA-DRB1 EXOSC8 RRP1B SNX22 RABGAP1 IPO11 CAB39L CLASP2 RPL14 HEMK1 ARHGEF12 LRP3 IRAK3 C10orf71 EIF3B EPHB2 ETF1 ZDHHC8 RHOXF2B ACOD1 DIMT1 ZDHHC2 HADH ZNF117
KBTBD6 PSMD6 CIBAR2 ABAT CRIM1 RAD51 TWNK SFTPB GTF3A HIP1R MMP12 TEDC2 SHROOM2 EXOC3 METTL22 EXOSC7 KIF5A ZNF878 ARL5B ALKBH8 SCARA5 ENO3 TOPBP1 MBOAT2 FKTN
RNF144B KNSTRN TTC31 MFHAS1 CTAG2 EIF4G1 PITRM1 CCAR1 SPOCK2 PANK1 LAMA2 RPL9 SMYD5 FARSA PLA2G12A BMS1 POU3F3 NCBP1 ARPC5L HUWE1 APOB TLX2 GRID1 COQ7 RCOR1
HNRNPA3 RPUSD3 ARIH2 PRKD2 CTNNB1 BRCA2 FAM222A FAM81A BACH2 ELP5 RBM15 RBM26 NOL4 MCM10 PDE4D HNRNPD KANK1 CCNF GPANK1 KANSL2 FES GNL3 MND1 AASDHPPT MTSS2
MMS19 METTL1 TSEN54 DIP2C RAD23B LNX2 ABCA1 JMY MPDU1 RCC1 WDR37 AK8 CDCA7 RAB33B SOAT2 ILF2 THOP1 TMEM100 H3C7 KIF26B WSCD1 HMGA1 NOP56 ZBTB26 USP49
IDH3B TRDMT1 PLEKHG1 H2BC11 PRKAR1B SIX5 FBXO41 POLM PEX26 C4orf46 EDC4 FAM86B1 MSI2 ZC4H2 HNRNPF RANBP1 HOXA10 BMP7 LMBR1 CAAP1 SNRPA1 FMNL2 SMPD4 VPS4A ANKRD16
LMNB2 INTS10 UTS2R MAPK1IP1L POLR3A XG NONO SMYD3 ABCA3 GALNTL6 LONRF1 ALG11 NR1D2 BAZ1B SRMS GEMIN5 MRPL9 CDKN2AIP STXBP2 DFFB CINP TRPS1 PRMT9 ANKS6 HOXA4
ENDOD1 SRP72 MID1IP1 MLLT3 WDR18 TLK1 FEN1 ZNF443 OGFOD1 SETDB2 DGCR8 INPP5D GATB ENTPD6 CSNK1G2 SF3A3 ITGA6 CBX3 FKBP3 NEIL3 CSTF3 AMDHD2 TIMM44 MSH6 ZNF22
SCRN1 POLK GALNT12 KCNC3 PPP1R12B CUL1 LAPTM4B DNAJC11 BORA AIMP2 CAPRIN1 PRIM1 CCDC171 NLRP2 PDSS1 SRRT TBC1D22B MORC4 NAT10 GNPAT HADHA SMC3 TTC12 BRD9 SYNGR3
ARPC1A SATB2 PMS2 H4C15 C2orf81 DDN CNN3 SYT3 PPIF MEN1 ZNF589 FBRSL1 CIITA FDX1 ZNG1A FDXACB1 MRPS27 CLN8 RNF8 TNXB RASSF6 TMEM131L PLK4 SEPTIN6 WDR46
NPW BEX3 ZFHX3 GNB2 CWF19L2 TUBA1A KCNA3 SLC6A17 BLK REXO5 PDCD11 TFEB PPP1R16B YBX3 MCM4 NDUFS1 NAP1L4 CMTR1 ALG9 WDR31 H2AC6 HIRIP3 CTXN1 RNF20 PINLYP
POLE2 FMN1 RAD18 HERC2 BCL11A RNASEH2A DPH1 C9orf72 SSB GLO1 OLA1 STAC3 HES6 CXXC1 CDCA4 ACSS1 KPNA3 SLC38A1 ABLIM1 MCRIP1 UCHL3 STRBP BMP3 DOCK1 USP44
ELF2 MRPL13 IARS1 ATM RCBTB2 CRKL ATP1A3 IGL OARD1 FAM111B TTF2 DEF8 STMN3 FADS2 ALMS1 TMCC2 CD33 RPP38 NUTM2E TRERF1 KCTD15 GINS3 PIK3C2B RNASE7 KIAA1143
MAPKAPK3 PAPSS1 CCN2 PRPF38B TCF7L1 TBX15 OSBPL8 CSMD1 TAF2 NFX1 STS ZNF302 HRK TXLNG HNRNPAB TERT TADA3 QARS1 UBE2V1 GTF2H1 DIS3 FOXRED1 ZFC3H1 NR6A1 OXGR1
SIK2 WDR74 AASS ZNF891 OGDH MVB12B HOMER1 MZT1 SAMD1 SGTA PDZD2 ZNF737 KMT2A ATOH8 CASP2 PDHA1 MRNIP ERVH48-1 INTS6 CSTF2 EPM2AIP1 NCAPG PDE9A ENOSF1 ZFAND3
HLA-DRA IFITM1 CHKA NR3C1 USF3 MAD2L1 POLR1G ZMYND19 H1-2 TFDP1 KLF15 ANKRD13B SIGLEC9 TRMU RUBCNL HOXC11 TEF TEX10 ZNF664 BCAR1 GINS2 SGPP1 ZNF789 IQCK RIPOR2
H1-0 RAG1 SLC30A4 WSCD2 NAA15 MIX23 TMEM170B CHD1L RBM4 ARID2 GPM6A SH2B2 TTL CEP192 LRPPRC GLI1 KLHDC4 SKA3 TROAP RRM1 PRKCB ARPP21 CFAP68 IDH1 FAM135A
MRPL38 SUPT16H KLC1 PTPRQ GRIK3 MCTP1 RBL1 RRP9 FDFT1 TBCC ZNF510 NFKBIZ ADGRD1 NPAT DOT1L NUP88 FASTKD1 AKAP11 SAP18 TRIP13 XPO7 GIGYF1 MINDY3 HLA-DOB YLPM1
PLCB2 AFG2B MNX1 RCAN2 SEPTIN9 IQGAP2 CD24 MEIS1 CD79B RPL21 PSPC1 EMG1 CPSF4 CITED2 SENP1 PCNA CTCF HNRNPH3 FSD1 ZNF672 UNG SFRP5 FANCD2 TASOR VPS51
SIGLEC7 DMD NCOR2 HAPSTR1 RBM20 ATP6V1E1 HSPG2 GNAS MAP4K5 PPRC1 FOXD1 DYNC1H1 DCBLD2 RSL1D1 GCN1 RABEPK NT5C2 DDX3X SQOR CCNA2 ZNF90 SOX11 NBPF1 SBK2 SRSF1
FGFR1 GTF3C2 CDC7 PPP4R3A GCSH TJP2 RUSC2 TSC22D1 TP63 TLR7 ATP6V1B2 DGKH DIRAS1 VAC14 IFITM2 GCDH LDB3 NSMF TMEM63C NUP98 POLR3E HMX2 ABCA6 CDHR3 RBM5
PPARGC1B RFWD3 VPS37C EGLN2 MSANTD4 SORD NAIP ATRIP CLEC16A DTX1 PHB2 ADSL ZBTB34 LRRC47 PTCD3 HLA-DMA PAFAH1B3 ZNF512 INSM1 MASTL ARL10 ZWINT MYF6 TSR1 SETDB1
FASTKD2 BCCIP RIMKLB XPO4 RFC4 EDEM1 SAFB2 NOL8 NKTR EIF5AL1 TRMT61A BID CNN2 SYK CDH22 VPS36 TCAF1 PUM2 MYBL2 DDX56 MARCKSL1 MEIS2 GPHN FAM43A HDAC2
PCDHA4 TRAPPC2L KIF22 GOLM1 NDRG3 NFATC1 GEMIN4 NOL10 MTAP C1QBP DHX9 PAX5 RGMB NAA50 CEP97 SELENOI WDR82 ARL3 GCNT1 BDH1 EXD3 CWC22 YWHAE POLR1B PINX1
ENPP4 WNT5A GAR1 CDK16 ABR SQLE AIF1 H2BC15 MUSK DTL IFT172 MED4 PREX1 SLC25A20 LPL KDELR2 SEH1L ATP5F1C KIF13A NUP35 KHSRP BICDL1 WWC1 H3-7 SSX4B
ATXN1 SSX5 BRD3 CDKN2A XRCC3 MATK SACS PPAN-P2RY11 NOC2L RNGTT GOLGA7B PAXBP1 VASH2 METTL5 PNPT1 IL32 SNX30 WDHD1 STK32C FSTL5 SIDT1 WDR3 NTPCR TFG RASL10B
MAT2A PCF11 VPS11 CGGBP1 PTBP2 POLR3D DNAJC5 PTPN18 HDHD5 DNAAF2 USP7 ZNF439 ZC3HC1 TMEM123 TMEM259 SLC25A37 GAS1 DUSP7 MYD88 HSPA5 ASAP2 OGT ANKLE1 C1orf115 PELI2
CCR2 LRFN4 PALM2AKAP2 RASA4 GLOD4 ALDH2 DNMT1 EPB41 ZW10 HNRNPH1 RBBP4 TGFBR1 WDFY2 CTAG1A MLH1 NIPSNAP3B LSM14B BHLHE41 ATRNL1 BMAL1 BIRC2 POU2F2 INSIG1 ZNF85 POLR1D
SLC35F2 KHDC4 TPM2 GTPBP4 SETD5 SIPA1L2 AFF3 SH3YL1 LZTS1 SLC30A1 KCTD12 CD27 AMOTL1 HELLS CLCN4 IGF1R HOXA9 NOP14 NOLC1 BUB3 PRMT5 ACBD7 GTSF1 GATC PLXNB1
SLC44A5 TLN2 CPVL RNASEH1 SEL1L3 EML4 HIRA RB1 TNFSF8 MAPDA INPP5J MYB PHLPP1 KIF4A CHRNA1 SP3 EVL SMARCD1 TRAF3 GATD1 MRPS26 WDR77 NDUFC1 DCAF15 GDNF
ESYT2 UMPS NUDT11 TASOR2 MRPS16 ZC3H15 RAD51AP1 TAF8 PRPF8 DHODH PTCH1 CDC16 CPTP FASTKD4 ENTR1 MSH2 SEPTIN11 HLA-DRB4 EIF2B4 PRPF19 RRP36 SLC25A4 SLC27A2 PPP1R3E RPL32
RBM17 SIPA1 RBMX CLUH XYLT1 MCCC1 RCBTB1 PPIG NLN CRABP1 PCID2 PPP2R5D RMI2 IQCB1 NUP58 PCDH9 MEX3B VDR MTCH1 RFTN1 EBF3 PIGM SOX12 LRRC14B JADE1
ERCC6L2 PIGU TSFM IFT22 S100A13 H2BC5 NTF3 COASY SEPTIN8 DIAPH1 APOM RHOQ HLA-DMB BBOX1 SMPD3 KIAA1958 PAXIP1 LONP1 DHX37 HUNK ADGRG5 CDK5RAP1 LARP4B CHD1 DCAF16
NFYA ZNF44 HLA-DQA1 PITPNM1 PNN UHRF1 NXN GINS1 CCAR2 SLC38A2 DYNC1I2 QPRT WNK1 TBC1D5 GCSAM KANSL1 FASN RCSD1 HOXA13 TENM4 TRAP1 MYRF TRIM44 SLC5A6 CDK8
ZNF93 PYGM SSRP1 KCNC2 LARS2 TDP1 FAM174B SETD6
